CPC006 A549 24H-BRD-K31342827-12.12
Homo sapiens, Enrichr library LINCS L1000 Chem Pert

Set type: genes differentially expressed after treatment with a drug or compound
Resource: https://clue.io/

Up-regulated or higher (68):
- NAXD (NAD(P)HX dehydratase)
- HNRNPUL2 (heterogeneous nuclear ribonucleoprotein U like 2)
- CDKN1B (cyclin dependent kinase inhibitor 1B)
- HLF (HLF transcription factor, PAR bZIP family member)
- PCNX4 (pecanex 4)
- CR2 (complement C3d receptor 2)
- CLASP2 (cytoplasmic linker associated protein 2)
- ARHGAP28 (Rho GTPase activating protein 28)
- AP1M2 (adaptor related protein complex 1 subunit mu 2)
- DLGAP4 (DLG associated protein 4)
- CARMIL1 (capping protein regulator and myosin 1 linker 1)
- APOE (apolipoprotein E)
- NOS3 (nitric oxide synthase 3)
- GAPDH (glyceraldehyde-3-phosphate dehydrogenase)
- GHR (growth hormone receptor)
- BBS1 (Bardet-Biedl syndrome 1)
- CLTA (clathrin light chain A)
- PPP2R3C (protein phosphatase 2 regulatory subunit B''gamma)
- GRB10 (growth factor receptor bound protein 10)
- RNMT (RNA guanine-7 methyltransferase)
- DLGAP1 (DLG associated protein 1)
- HLTF (helicase like transcription factor)
- CDC20 (cell division cycle 20)
- CNOT4 (CCR4-NOT transcription complex subunit 4)
- CDK4 (cyclin dependent kinase 4)
- CBFA2T2 (CBFA2/RUNX1 partner transcriptional co-repressor 2)
- ACTR1A (actin related protein 1A)
- WSB1 (WD repeat and SOCS box containing 1)
- ANKLE2 (ankyrin repeat and LEM domain containing 2)
- ODR4 (odr-4 GPCR localization factor homolog)
- ASB4 (ankyrin repeat and SOCS box containing 4)
- BATF (basic leucine zipper ATF-like transcription factor)
- CHRDL1 (chordin like 1)
- GNB5 (G protein subunit beta 5)
- FOXC2 (forkhead box C2)
- PSMB10 (proteasome 20S subunit beta 10)
- DNAJC22 (DnaJ heat shock protein family (Hsp40) member C22)
- P4HA2 (prolyl 4-hydroxylase subunit alpha 2)
- EP400 (E1A binding protein p400)
- CDK2 (cyclin dependent kinase 2)
- MMP1 (matrix metallopeptidase 1)
- ELP4 (elongator acetyltransferase complex subunit 4)
- CIZ1 (CDKN1A interacting zinc finger protein 1)
- CDHR1 (cadherin related family member 1)
- STK10 (serine/threonine kinase 10)
- ANKRD36BP2 (ankyrin repeat domain 36B pseudogene 2)
- CFAP45 (cilia and flagella associated protein 45)
- PTK2B (protein tyrosine kinase 2 beta)
- ASAP3 (ArfGAP with SH3 domain, ankyrin repeat and PH domain 3)
- CIAPIN1 (cytokine induced apoptosis inhibitor 1)
- RAD50 (RAD50 double strand break repair protein)
- DENND3 (DENN domain containing 3)
- SLC38A7 (solute carrier family 38 member 7)
- DSG2 (desmoglein 2)
- NOTCH1 (notch receptor 1)
- CDC40 (cell division cycle 40)
- CA12 (carbonic anhydrase 12)
- CACNA1D (calcium voltage-gated channel subunit alpha1 D)
- IGHM (immunoglobulin heavy constant mu)
- ABL1 (ABL proto-oncogene 1, non-receptor tyrosine kinase)
- ETS2 (ETS proto-oncogene 2, transcription factor)
- AMZ2 (archaelysin family metallopeptidase 2)
- DNAJC9 (DnaJ heat shock protein family (Hsp40) member C9)
- EPRS1 (glutamyl-prolyl-tRNA synthetase 1)
- CCL8 (C-C motif chemokine ligand 8)
- FRS2 (fibroblast growth factor receptor substrate 2)
- HEBP1 (heme binding protein 1)
- TATDN2 (TatD DNase domain containing 2)

Down-regulated or lower (68):
DNASE2, ALDH18A1, PCBP2, AURKA, CALU, DYNC1LI2, FMO2, ITGA2B, ST3GAL6, TMEM267, CACYBP, PIGB, AFF1, MTCL1, KAT7, BCAT1, PPID, DFFB, PRY, CROCCP3, CUL9, CD53, KRTAP9-9, BLOC1S1, NR2F6,
KHDRBS3, AKT1, EPS8, KDM4A, ASAH1, AMIGO2, ANK2, ECPAS, GPRASP3, KSR1, CD55, CDKN2D, BBIP1, PMP22, LAIR1, FLJ42627, NPBWR2, AGRN, LINC00574, COCH, BIRC2, ITGB3, KCNJ12, FERMT2, BMAL1,
NKAPD1, BAZ2A, RRN3, RARB, CHN1, DECR1, ABCE1, KRT10, NRIP3, PMPCA, HESX1, GJD2, PAF1, BLNK, PNLIPRP2, NOX4, AASS, XBP1
